Perturbed factor: Sohlh2 (DataSet_11_135)
Species: Mus musculus
Database: KnockTF
Method: differential expression after knockdown or knockout of a transcription factor or cofactor; direction is not given

Most changed genes, in the source's order (500):
Gdf9, Taf7l, Zp3, Dynlrb2, Oosp1, Fbxw15, Ccno, Hsd17b1, Cfd, E330034G19Rik, Spmip6, Rsph1, Adipoq, Zp1, Padi6, Npm2, Dnali1, Bmp15, Ca3, Rfpl4, Gm773, Omt2a, Cyp17a1, Inha, Prr18,
Nlrp14, Oas1d, Mdh1b, Tktl1, Lrrc23, Actg2, Tekt1, Gbx2, Capsl, Oas1e, Chst8, Tsga8, Tpsab1, Fbxw13, Ovgp1, Ppil6, Dnajb13, Miox, Fmr1nb, Mos, Cyp19a1, Sohlh1, Khdc1c, Cma1, Gng13,
Slc45a3, Pnpla3, Sct, Cpa3, Rhox5, Cfap263, Nme5, Stfa1, S100a8, Tcl1, Omt2b, 1700012B09Rik, Myl4, Nap1l5, Gstm6, Tle6, Mcpt4, BC051019, Tex16, Spata22, Spag6, Kcnrg, Nefm, Akap14, Lrrc51,
Uchl1, Obox1, Hdc, Stmn2, Tex19.2, Crygb, Ly6a, Myh11, Fndc7, Krt14, Tppp3, Mmd2, Plau, Acox2, Serpina1e, Dmrtc2, 6820408C15Rik, Lrrc34, Asb2, Mycbpap, Mlf1, Stag3, Cyp2s1, Pramel52-ps, Hba-a1,
Tph2, Serpinb12, Scd1, Ddx25, Aldh3a1, Rhpn2, Magea2, Pla2g4f, Bcas1, Nlrp5, Map3k6, Capn6, 1700088E04Rik, S100a9, Zmynd10, Ckb, 1700003E16Rik, Emb, Cbr2, Fbxw16, Cpsf4l, Slc18a2, Lrrc46, Cds1, Ubxn10,
Cdkn1c, Klhdc9, Hbb-b2, Fgl2, Oas1c, Ly6c1, Apoa1, Asz1, Ube2q2l, Bcl2l10, Armc3, Iqcf5, Lgals7, Zbed3, Greb1, Rhox9, Gm5, Trim61, Cbs, Ly6k, Dppa3, Ephx2, 1700024G13Rik, Liat1, Dhh,
Rhox3f, Dpep3, Kcne5, Nlrp4a, Pdzk1, Pacrg, Fbxw19, Obox5, Xdh, Tex101, Dazl, Mat1a, Hsd3b1, Umodl1, Plac8, Cidea, H19, Ccna1, Rpp25, Cmtm8, Hbb-b1, Hp, Dmkn, Aldh1b1, Pla2g4c,
Diras2, Mrgprb2, Efhc1, Rspo2, Lypd4, Ntsr1, Ttc29, Pdlim3, 2610028H24Rik, Rdm1, Timp4, Mylk, Rhox3a, Ptn, Arg2, Fxyd4, Prss34, Nlrp9a, Prr15, Fhl2, Pdlim1, Ogn, Sp5, Gja1, Clxn,
Morn3, Stfa2, Ctsh, Cd164l2, Fhit, Vat1l, Krt12, 4930550C14Rik, Tmem100, Taf9b, Fshr, Prkar2b, Myom3, Smim48, Mns1, Dbndd1, Inhba, H2-Aa, Defb19, Dyrk3, Gcnt3, Serpina1d, Morn5, Nr5a2, Spaca3,
Pou5f1, Lbp, Fam13a, Fxyd3, Sec14l3, D1Pas1, Kif9, Dusp14, Eif4e1b, Tspan2, Irx5, Reep1, Mdfic, Shisa2, Fancd2, Aspm, Inmt, Cxcl14, Fos, Mest, Peg3, Itgbl1, Apoa4, Vil1, Igfbp2,
Adamts16, Trpc7, Dppa4, Rab3d, Mtmr14, Sdk1, Lgr5, Has2, Cma2, Pecr, Xlr5a, Crabp1, Elof1, Fbp2, Dlk1, Drc2, Fbxo36, Pomt2, Cldn3, Gstt2, Rec8, Tcfl5, Klf9, Lbx2, Syt16,
Fbxo15, Apobec1, Cyp2f2, Nudt6, Serpine2, Gja4, Omd, Cyb561, Gsta4, Sox17, Mustn1, Fgf8, Acta2, Sertad4b, Flrt2, Gsto1, Ephx1, Trp53bp2, Tspan8, Slc6a9, Ifi47, Scara5, Tsnaxip1, Dnaaf11, Tex19.1,
Grb14, Krt17, Mras, Htra1, Ren1, B3gnt5, Coxfa4l3, Ddit4l, Itih2, Rad9b, Cckbr, Cspg5, Socs2, Evx1, Lhcgr, Dpep1, Cirbp, Dnmt1, Tcl1b3, Nlrp4g, Cib2, Pak3, Sfrp1, Gpr88, Lrrn1,
Gstp2, Oog4, Psmb9, Slitrk4, Ass1, Hey2, 9130230L23Rik, Sall4, Stk36, Gdpd3, Tmem204, Hddc2, Insl3, AW551984, Spink8, Ppp1r14c, Lgals3, Omg, Mkx, Snx10, Nlrp9c, F13a1, Sftpd, Igf2, Klhl21,
Wfdc15b, Bcl6, Tmem107, Id4, Vpreb3, Med27, Zc3h6, Cd209f, Acsbg1, Cldn16, Sema3a, Bbox1, Igf2bp1, Zcwpw1, Bbs4, Zmynd12, Smc1b, Cox8c, Smpdl3a, Alg1, Stx1a, Nfatc4, Igf2bp3, Kcnk13, Tdrd9,
Alox12e, Anxa1, Slc15a2, Ltf, Ccnb3, Col6a2, Klf17, Mid1ip1, Cdh1, Tm7sf3, Tcl1b2, Piwil2, Tmem178, Sostdc1, Lypd3, Nrg4, Esr2, Cxcl9, Ckmt1, Slc14a1, Kazald1, Spsb1, Cidec, Tmem45b, Enc1,
B9d1, Ccdc6, Nnmt, Aqp4, Vit, H2-K1, Slc4a1, Mt1, Agpat4, Serpinb11, Vim, Lrrc36, Ift172, Nek5, Lpar3, Cldn6, Gch1, Synm, Prps2, Grb7, Slc39a4, Mreg, Skap2, Gstk1, Crip2,
Unc13c, Gpx2, Thbd, Il17rb, Rab25, Slpi, Mvp, Myo5c, Dnd1, Thbs2, Rerg, Cyp1b1, Cfap90, Ptpn22, Dnmt3l, H2-T23, Tex11, Jag1, Kcnmb1, Cd276, Hoxc9, Nphp4, Hs3st3a1, Klhl23, Ttc39a,
P2ry14, Mphosph6, Casp1, Arhgef16, Dcxr, Ca14, Cmklr2, Aoc3, Sulf1, Cyp11a1, Col4a4, Myh8, Aldoc, Tfrc, Bach2, Ptger2, Upp1, Spag8, Jam3, Chodl, Nxf2, Hmox1, Unc5c, Fzd2, Xpnpep2,
Ykt6, Sycp1, Cep78, Alas1, Dnaaf19, Tspan7, Slit2, Doc2b, Wfdc6a, Tacstd2, Arhgap18, D030018L15Rik, Calb2, Serpina3f, Rhox8, Aurka, Ddo, Ndrg4, Slc27a2, 4930524B15Rik, Kcnk1, Col5a1, Lox, Acsm3, Limk1
